Sgbs Marine Oxohexadecenoic Acids GSE115827 1
Homo sapiens, Enrichr library RNAseq Automatic GEO Signatures Human

Study: GSE115827
Set type: genes differentially expressed between conditions of a GEO RNA-seq study

Up-regulated or higher (250):
ABHD15, ACAA1, ACAA2, ACAD10, ACAD8, ACADM, ACADS, ACADSB, ACAT2, ACER3, ACO1, ACOT2, ACOX1, ACSF2, ACSL1, ACSS2, ACY1, ADH1B, ADIPOQ, ADIPOR2, AGPAT2, AIFM2, AK4, AKR1C2, AKR1C3,
ALDH3A2, ALDH4A1, ALDH6A1, ALG9, ANGPTL4, ANO6, AOC3, AOX1, APMAP, APOC1, APOE, ARHGAP20, ARRB1, ASAH1, ASS1, ATL2, ATP9A, BLCAP, BSCL2, C2CD2, CA5B, CAMK1, CASP7, CAT, CAV2,
CCND3, CD36, CDKN2C, CH507-9B2.3, CHP1, CHRDL1, COL5A3, CRYBG1, CS, CSAD, CYB5A, CYP51A1, DARS2, DBI, DECR1, DGAT2, DHRS11, DHTKD1, DLAT, ECH1, ECHDC1, ECHDC3, EFNB1, EI24, EIF4EBP2,
ELOVL5, ELOVL6, EPB41, ETFA, ETFDH, FADS1, FAM219B, FAM47E-STBD1, FAR2, FASN, FDPS, FITM2, FLVCR1, FOXO1, FZD4, G0S2, GLUL, GNG2, GPAM, GPATCH11, GPC4, GPD1, GPT2, GRK3, GYG2,
H2BC21, HACD2, HACL2, HADH, HADHA, HADHB, HFE, HIBCH, HILPDA, HMGCR, HMGCS1, HOXB6, HSD17B12, HSD17B4, HSDL2, IDH1, IDI1, IGFBP5, INSIG1, ITGA6, ITGA7, IVD, KCNIP2, KIF21A, KLF15,
KLHDC8B, L2HGDH, LACTB2, LDHD, LETM1, LPCAT3, LRRC8B, LRRN4CL, MAPK11, MCCC1, MCCC2, ME1, ME3, MGST3, MID1IP1, MLYCD, MMAB, MMD, MME, MOCS1, MOSPD2, MPC2, MRAS, MSMO1, MTARC1,
MTARC2, MTHFD1, MTMR10, MTND2P28, MVD, NCOA4, NDUFS1, NFU1, NQO2, NR1H3, NRCAM, NSDHL, PALMD, PCCB, PCK1, PCSK9, PCYT2, PDE3B, PDE8A, PDHA1, PDHX, PDK1, PDP2, PDXK, PEBP1,
PECR, PEG10, PEMT, PEX19, PGD, PGM1, PHYH, PIK3R1, PLAAT3, PLIN4, PLTP, PMP22, PNPLA2, PNPLA3, PPARG, PPIF, PPP1R1A, PPP2R5A, PPTC7, PRXL2A, PSKH1, RBP4, RETSAT, RILP, RTN3,
SC5D, SCAMP5, SCD, SCRN2, SERPINF1, SHMT1, SLC16A7, SLC1A3, SLC25A1, SLC25A20, SLC27A3, SLC66A2, SLC7A6, SORBS1, SORT1, SPRY1, SREBF1, STAT5A, STBD1, STOM, SVIL, SYNGR2, TALDO1, TBC1D16, TECR,
TF, THEM6, THRSP, TIMP4, TLE1, TM7SF2, TMEM120A, TMEM135, TMEM53, TMT1A, TSPAN3, TUB, TXNDC16, TYSND1, UCP2, UQCRC2, UQCRFS1, UVRAG, VKORC1L1, XPNPEP1, ZBED3, ZNF106, ZNF117, ZNF436, ZYG11B

Down-regulated or lower (250):
TCF4, TPM4, PPP1R12A, LIF, C1orf198, ADAMTS1, IFI16, PDE5A, BGN, TAGLN2, ITPRIP, NUCB2, GALNT10, TBC1D8B, TFPI2, BAIAP2L1, KCNK2, ITGA2, TES, CALU, CEMIP, SPEG, B4GALT1, SERPINB2, FBLIM1,
HSPB7, AHRR, FKBP11, ELN, LUM, LOXL3, FAP, ELF4, NRP1, NT5E, SMTN, PDE7B, P4HA3, MYADM, KDELR3, CDH11, GATA6, ALCAM, GREM2, CLIC1, TGIF1, DRAM1, GALNT5, GFPT2, SEL1L3,
ADAMTS6, ZNF503, PDLIM2, MICAL2, BASP1, PTPRJ, FLNB, MYO18A, RCN3, IFI30, THBS2, FRMPD4, FLNC, ID2, RAB23, IER3, IL6, BAG2, HEG1, NCS1, BICC1, PDLIM7, THSD4, AEBP1, SLC38A1,
FAM43A, AXL, PTPN14, LIMCH1, DIAPH3, MTCL1, SIPA1L1, MTHFD2, MSC, SMOX, TIMP1, FSCN1, FILIP1L, NREP, P3H3, PYCR1, PCDH10, PENK, PROCR, SRGAP1, TCEAL3, MARVELD1, LIMK1, LIMS2, FMN2,
SERPINE2, ICAM1, CYB561, NGF, MEGF6, LBH, FRMD6, SPOCD1, TIMP3, CMKLR2, EPHA5, NIBAN2, TSPAN4, FKBP10, SLC38A5, CCL2, CENPF, CHSY1, FST, SAMD4A, GLI2, PRC1, PTK7, RCAN1, CHRM2,
FOXP1, DPYSL3, KRT18, ASNS, CDH2, RECK, BST1, RFLNB, ADGRA2, DPP4, CDK2AP1, TGFB1I1, LTBP2, LRP12, SLC8A1, QSOX1, SERAC1, MYOF, ACAN, HIF1A, AJUBA, GPRC5A, GSDME, SLC39A10, SULF1,
CD44, EFEMP1, WNT5A, PLS3, CDC42EP3, CYBA, CRIM1, NFATC4, RELN, VASP, MYLK, METRNL, TNFRSF11B, UGDH, SPTLC2, PAPSS2, VEGFC, DKK3, GLIPR1, SLC9A7, GPR176, DAB2, MASP1, TEK, RGS4,
OXTR, ADAM19, AKT3, UCHL1, OLFML3, SCARA3, PAPPA, CXCL1, ATP8B1, RAI14, NEGR1, BDNF, SHC3, ANLN, NTN4, REXO2, SYDE1, PRSS23, PXDC1, IGF1R, ARMCX2, NRP2, STING1, PTGS2, MRC2,
LPCAT2, ITGA5, ECM1, MGAT5, PTTG1, FHL2, SWAP70, TNC, LGMN, SLC39A14, CNN2, CNN1, TSPAN5, MYH10, FOSL2, CTPS1, KITLG, EXT1, CRABP2, PTGIS, SLC7A5, ADGRL4, TPBG, SEC24D, IRAG1,
SMAD3, ERF, CPXM2, CSRP1, CREB3L1, SMURF2, NFKBIZ, TMEM200A, PTGS1, TRAF5, ARHGAP11A, ID3, DNAJC10, GPX8, SYNJ2, EFEMP2, PPP1R18, PID1, DACT1, SASH1, RAB3B, UXS1, SGK1, SCRG1, ATP8B2
